Organism: Homo sapiens
Source: Enrichr library LINCS L1000 Chem Pert
Set type: genes differentially expressed after treatment with a drug or compound
Resource: https://clue.io/

Up-regulated or higher (64):
- DDIT3 (DNA damage inducible transcript 3)
- ASMTL (acetylserotonin O-methyltransferase like)
- CPE (carboxypeptidase E)
- H3C10 (H3 clustered histone 10)
- DEFB1 (defensin beta 1)
- ACSL3 (acyl-CoA synthetase long chain family member 3)
- GULP1 (GULP PTB domain containing engulfment adaptor 1)
- GPNMB (glycoprotein nmb)
- ALDH2 (aldehyde dehydrogenase 2 family member)
- GSN (gelsolin)
- NPTX2 (neuronal pentraxin 2)
- ARMCX2 (armadillo repeat containing X-linked 2)
- NTS (neurotensin)
- CDKN1A (cyclin dependent kinase inhibitor 1A)
- TOB1 (transducer of ERBB2, 1)
- H2BC5 (H2B clustered histone 5)
- SPP1 (secreted phosphoprotein 1)
- KLF4 (KLF transcription factor 4)
- TSC22D3 (TSC22 domain family member 3)
- ALOX5 (arachidonate 5-lipoxygenase)
- AFP (alpha fetoprotein)
- RGS2 (regulator of G protein signaling 2)
- XBP1 (X-box binding protein 1)
- STC2 (stanniocalcin 2)
- ZNF217 (zinc finger protein 217)
- PLD3 (phospholipase D family member 3)
- ANXA4 (annexin A4)
- HOXA5 (homeobox A5)
- DDX3Y (DEAD-box helicase 3 Y-linked)
- PEG10 (paternally expressed 10)
- H2BC12 (H2B clustered histone 12)
- MZB1 (marginal zone B and B1 cell specific protein)
- FBLN1 (fibulin 1)
- NUPR1 (nuclear protein 1, transcriptional regulator)
- CHI3L1 (chitinase 3 like 1)
- H1-2 (H1.2 linker histone, cluster member)
- ITM2A (integral membrane protein 2A)
- FGFR4 (fibroblast growth factor receptor 4)
- HERPUD1 (homocysteine inducible ER protein with ubiquitin like domain 1)
- H2BC12L (H2B clustered histone 12 like)
- TCF4 (transcription factor 4)
- GPX3 (glutathione peroxidase 3)
- ASNS (asparagine synthetase (glutamine-hydrolyzing))
- GPC3 (glypican 3)
- LY6H (lymphocyte antigen 6 family member H)
- TRIB3 (tribbles pseudokinase 3)
- ATF3 (activating transcription factor 3)
- PSAT1 (phosphoserine aminotransferase 1)
- CLGN (calmegin)
- JCHAIN (joining chain of multimeric IgA and IgM)
- EGR1 (early growth response 1)
- TNNT1 (troponin T1, slow skeletal type)
- FOSB (FosB proto-oncogene, AP-1 transcription factor subunit)
- CHAC1 (ChaC glutathione specific gamma-glutamylcyclotransferase 1)
- PMAIP1 (phorbol-12-myristate-13-acetate-induced protein 1)
- JUP (junction plakoglobin)
- IFITM1 (interferon induced transmembrane protein 1)
- WIF1 (Wnt inhibitory factor 1)
- GJA1 (gap junction protein alpha 1)
- PHGDH (phosphoglycerate dehydrogenase)
- SLC38A1 (solute carrier family 38 member 1)
- KIF2C (kinesin family member 2C)
- ADGRG2 (adhesion G protein-coupled receptor G2)
- H2AC6 (H2A clustered histone 6)

Down-regulated or lower (47):
- ADGRF5 (adhesion G protein-coupled receptor F5)
- ADORA2B (adenosine A2b receptor)
- ADRB2 (adrenoceptor beta 2)
- AKAP12 (A-kinase anchoring protein 12)
- AQP3 (aquaporin 3 (Gill blood group))
- ARHGDIB (Rho GDP dissociation inhibitor beta)
- BCL2A1 (BCL2 related protein A1)
- CCND1 (cyclin D1)
- CDC25A (cell division cycle 25A)
- CEACAM1 (CEA cell adhesion molecule 1)
- CFLAR (CASP8 and FADD like apoptosis regulator)
- CHD7 (chromodomain helicase DNA binding protein 7)
- COL10A1 (collagen type X alpha 1 chain)
- COL1A1 (collagen type I alpha 1 chain)
- CSTA (cystatin A)
- CXCL1 (C-X-C motif chemokine ligand 1)
- CXCL5 (C-X-C motif chemokine ligand 5)
- CXCL6 (C-X-C motif chemokine ligand 6)
- ENC1 (ectodermal-neural cortex 1)
- EPHA3 (EPH receptor A3)
- EREG (epiregulin)
- FEZ1 (fasciculation and elongation protein zeta 1)
- FSCN1 (fascin actin-bundling protein 1)
- GNAS (GNAS complex locus)
- HEY1 (hes related family bHLH transcription factor with YRPW motif 1)
- HMGA2 (high mobility group AT-hook 2)
- IL1B (interleukin 1 beta)
- KRT7 (keratin 7)
- LTF (lactotransferrin)
- MYC (MYC proto-oncogene, bHLH transcription factor)
- PDE4B (phosphodiesterase 4B)
- PLN (phospholamban)
- RHOBTB3 (Rho related BTB domain containing 3)
- SAMD4A (sterile alpha motif domain containing 4A)
- SCD5 (stearoyl-CoA desaturase 5)
- SERPINB2 (serpin family B member 2)
- SLC39A8 (solute carrier family 39 member 8)
- SLC5A6 (solute carrier family 5 member 6)
- SNAI2 (snail family transcriptional repressor 2)
- SORBS2 (sorbin and SH3 domain containing 2)
- SPEN (spen family transcriptional repressor)
- TACSTD2 (tumor associated calcium signal transducer 2)
- TARP (TCR gamma alternate reading frame protein)
- THBS1 (thrombospondin 1)
- VAV3 (vav guanine nucleotide exchange factor 3)
- ZBTB20 (zinc finger and BTB domain containing 20)
- ZDHHC6 (zDHHC palmitoyltransferase 6)

Gene list: LJP005 MCF10A 3H-TG-101348-3.33
